BRD-K35527855
Homo sapiens, Harmonizome dataset LINCS L1000 CMAP Chemical Perturbation Consensus Signatures

Set type: small molecule perturbation
Association: gene-small molecule associations by differential expression of gene following small molecule perturbation
Measurement: gene expression by L1000 assay

Increased expression (314):
GCGR MYH15 NVL LILRA2 DUSP22 APOC2 DSCAM CPN1 SERPINA4 FRS3 GPR135 POU6F2 UBA52 TSPAN2 KLF3-AS1 RCVRN ZBTB7C NELL1 RPL35 SLC43A1 PAH RAB11B SLC6A14 FOXL1 TNFRSF17
CPN2 IL4 CCL16 NIN SOX15 ELL2 CPAP AHSG HCRTR1 DOK3 SSTR1 MOS UQCRB LIN7A BMP10 NRGN RFX1 ALDH4A1 RPL28 BFSP2 GIPR UNC93A CCAR2 MRPL36 PLA2G10
HCN2 CNPY3 CATSPERG SLC6A15 COL4A2 HOXB8 IL18 RABGAP1 TIMP3 CDC42EP1 CD79B LRIT1 BMP8B PRDM8 SGCA ENTREP2 ASGR1 PRKAA2 DHX32 SOX9 DRD4 PPP1R37 E2F8 SOX14 STEAP1B
EEF1B2 TIPIN CRYGC KCNQ4 NPTN FFAR3 PPP1R2C CCDC70 CDA FN1 WDHD1 CDKN2B SLC12A1 KRT33A BAIAP3 FHL3 ROBO4 MZB1 PTDSS1 BAALC RPL36 MRPL33 NR1I3 GABRR2 MYO16
RPS21 MYT1L CSNK1G1 FUT7 CLN6 SCNN1B C19orf53 KIF17 SMYD2 BCL2L10 GRIK3 TBC1D29P SLC12A6 RAB40C NCOA2 SERTAD2 CRYGD P2RX6 MRPL23 CINP TEF CD19 SLC26A1 ADH6 CD74
SLC13A4 APOA2 MAST1 GPR37 ONECUT2 TUBBP5 DRD3 RXFP3 SYN3 APOM NPAS1 BTBD2 OR10C1 SOX21 BYSL TSPAN8 WDR1 TTLL4 ABHD8 DHFRP3 LTK ADRA1D FXYD7 KCNA2 CES1
CALY RGS19 MTERF3 IGSF1 FOXN1 RPL14 FGF22 TMEM209 APOBEC2 F2 DLGAP2 GCNT4 FOXG1 NSA2 SERPINC1 VPREB3 MYH8 KANSL1L FXN ONECUT1 BMP15 ALDH1B1 CD1D ATP2C1 MARK4
FRMPD4 IRAK3 CFHR5 ADAM2 NHERF2 ITGB6 SPRYD7 NYX COX6B1 PIP5K1B MS4A1 GID4 PRMT2IP ELOA2 YME1L1 XRCC4 MTUS2 KLK15 MBNL3 HOXD10 ZWILCH FN3K TEX28 SLC17A9 TGFB1
B3GALT1 SLC15A2 CWH43 STRN4 P2RY2 OVOL1 GALR1 SLC22A8 ADAMTSL2 TFEB CTAGE11P PAX5 LY6D AKT2 CD79A PPY2P RPS14P3 GABRA3 ADRB1 ITGA1 ESD MERTK EYA4 HS3ST3B1 UQCRH
MBD3 CRLF1 GVINP1 SERPINA3 FSHB ABCB11 CRYAA ESM1 TZMP1 GPR35 ASGR2 AP1S2 GLRA2 TULP1 OPRL1 H4C7 NME1 LBX1 NDUFA3 GNRHR PTDSS2 EHMT1 FNDC8 BRCA1 XRCC3
RHCG FXYD6 NAA80 SULT1E1 OR2H2 GIPC1 CTNND1 MTNR1A NOP10 OPRD1 TBX10 PHF24 LRRC3 MTAP KRT37 TOLLIP SCN3B SHISAL1 POU4F3 PLXNA2 PNMT TIMM10 FAM216A AGT ADGB
GGA1 LILRP2 RPL29 C3orf52 ATP2B3 ORM1 EPAS1 RPLP2 SATB2 SNRPD2 SCN7A SPI1 SLC26A4 CALML3 CPB2 CA5A SARDH MLH3 PLG MEPE ESRRB COL4A1 B4GALT1 SLC18A3 GNPAT
EMX1 B2M GNRH2 SPP2 KIAA1549L FCN1 ADSL GLRA1 LECT2 COX6A1 NDUFA2 GPC5 ADM CAMK4

Decreased expression (261):
ZBTB24, TMEM50A, STX4, ELOVL5, SNTB2, SLC35E2B, EOLA1, TMEM120B, DCAF1, IRF1, PDGFRL, ATF3, PDHA1, ACKR4, PLCB4, FKBP9, KIAA0040, TTC19, SSPN, HCCS, DAB2, ADAT1, TRIM38, NUDC, MCM2,
FAT1, PHKA2, TBX3, PSG2, ENGASE, SEMA6D, TNXB, CNOT6, EGLN3, ZNF587, KLHDC2, CD209, MTCL2, UPF3B, ZNF23, GABRE, EOLA2, ELMO3, SMPD3, TRAFD1, CCL2, NOVA1, POGLUT1, ARHGEF5, SRSF4,
FMR1, MCCC1, NIT1, CCL8, THBS3, DDR2, IFT22, DYNC2H1, ZNF75D, FIG4, FAAH, VEGFD, FMO1, GALNS, PGRMC1, BLMH, SRSF11, CYP26B1, ADAMTS3, SNX13, PSMB10, RBM4, IL1R1, NSUN5P1, H6PD,
SETX, RAI2, HOXC6, TTC39A, MAP3K12, PIK3R3, POLR2B, IL32, NCALD, PNISR, PMM2, FAM50A, ADAMTS9, AIFM1, PSMD5, CDK16, EDC4, MEP1B, TMEM135, USP9X, CTCF, MAP3K6, PTPN4, SEC63, MTHFD2,
SLC12A7, FAM174B, PRSS16, APOBEC1, GHR, ADNP2, CDK11A, RUNX1T1, CPSF4, YTHDF2, SRSF6, NASP, ZNF862, WDR45, FNBP4, RAB17, NSUN5, NKTR, MDN1, CCS, SLC22A5, ARHGAP45, LRRC8B, HNRNPDL, ACADVL,
PHIP, NBPF10, SEMA3C, PIM1, PRAME, CER1, LOC155060, POGLUT2, LONP2, SEC24C, AMMECR1, ZNF562, CFH, ZBED5, PELI2, UBE2A, RPL10, CA11, SLC30A1, COL15A1, CDH17, PTGER4, SMARCD2, PDK3, NUP43,
PCCA, CLEC10A, ELAPOR1, THAP9-AS1, PARP12, RBM6, GUSB, CDH1, WDR59, HMGCL, ZDHHC17, WSB1, TPBG, DUSP4, COLEC12, TBC1D8, PDHX, ZNF337, SEPHS2, CNTN5, RHCE, KPNA6, WWOX, FBLN2, SALL2,
GON4L, GPKOW, PLA2G12A, SLC25A28, PHACTR4, JAG2, FYCO1, BNIP3L, COL5A3, NMU, GDPD3, CLK2, MCL1, FAM184A, F8, SPG7, P3H4, GNL2, PPP1R9A, GOLGA1, PIKFYVE, OCEL1, RNF125, KATNA1, IFI35,
TWIST1, CRKL, BCL3, STAT3, PSMB1, CBLN1, ARRB2, NDUFB2-AS1, GOLGB1, CPT1A, MCM3AP, ZSCAN32, CFD, PPIEL, WWP2, CTC1, MAB21L1, DYRK1A, NR4A2, VPS16, RPA1, BSDC1, RGL1, HDAC3, NBR1,
NSMCE4A, ADAMTSL4, FECH, KDSR, TNFRSF25, EIF2B5, VTCN1, HOXC11, UBE3B, SREBF1, DCP1A, CLBA1, LYVE1, ACKR3, RANBP10, SCGN, TRMT5, RUBCN, RNF24, PFKFB3, ITIH5, PRPF3, GALNT7, PAN2, PORCN,
MYO1C, CWC25, SEC31B, GNG11, GPR161, SNRPA1, F13A1, ZNF451, NR2C1, ADGRL1, TAP1
